Organism: Homo sapiens
Source: Harmonizome dataset LINCS L1000 CMAP Signatures of Differentially Expressed Genes for Small Molecules
Set type: small molecule perturbation
Association: gene-small molecule associations by differential expression of gene following small molecule perturbation
Measurement: gene expression by L1000 assay

Increased expression (178):
KDM6B, MIR22HG, 1060P11.3, KDM3A, SELENOP, NDFIP1, IFRD2, ISG20, CTBS, JUNB, TRA2A, EIF5, KLF2, PPBP, DLX2, HBB, PELI1, XIST, SQLE, SERPINF1, RRAGD, CD83, ITGA6, CCL20, EMP1,
LYZ, HMGCS1, RELB, KLRB1, ATP1B1, KLHL21, SERPINA1, CTH, BLNK, S100P, GADD45B, ATF3, CHI3L1, RBP1, GLRX2, ZNF331, RSRC2, CREM, MLF1, KLF9, DDIT3, EIF1, LDLR, ELN, IGKV1-5,
FOSL1, IER2, MT1E, FCER1G, TM7SF2, RNF103, FADS1, ROBO1, VEGFA, BTG2, SGK1, CEMIP2, RBP4, HEXIM1, EZR, EGR3, FHL1, ASPN, IL10RA, CSRP2, FBXO11, CXCL8, ARG1, IER3, ELL2,
HSPA6, TFPI, MT1X, THBS4, MAFF, TSPYL2, IFRD1, DNAJB9, GATA2, HGF, MAPT, CTSZ, EGR1, CCN2, MS4A3, DNAJB1, ZC3H12A, SIK1, MXRA7, DUSP2, DUSP14, GLRX, PHLDA1, SAT1, KLF4,
SLCO4A1, HMOX1, PLBD1, GPRASP1, HERPUD1, JUND, CEMIP, SLC16A2, JUN, CHIC2, GLUL, RHOB, SC5D, STK38L, RGS16, GADD45A, TIMP3, DUSP5, CFB, RUNX3, GOLT1B, CD9, FOLR1, IFI30, NR4A3,
F13A1, FABP5, GAB2, BTG3, ZFP36, TF, TSPAN13, LEF1, FOSB, GALNT3, TUBB2A, SERPING1, OXSR1, G0S2, IER5, TGFB1, CDKN1A, PLAUR, ANKRD10, KLF10, CCNL1, NR4A2, BAG3, PPP1R15A, HBEGF,
FOS, STXBP6, ID2, NR4A1, BCL2A1, ACSS3, RAB11FIP2, CD52, ALB, IL6, TXNL4B, PPARG, R3HDM4, DUSP1, JMJD6, KRT18, PEG3, TYROBP, ODC1, C5AR1, MAP1LC3B, COL11A1, AKAP8L, CPE, ASNS,
AZGP1, COL5A2, CKB

Decreased expression (111):
- KAZN (kazrin, periplakin interacting protein)
- RNASE1 (ribonuclease A family member 1, pancreatic)
- PIEZO1 (piezo type mechanosensitive ion channel component 1 (Er blood group))
- IGFBP6 (insulin like growth factor binding protein 6)
- MMP7 (matrix metallopeptidase 7)
- GAS1 (growth arrest specific 1)
- PRC1 (protein regulator of cytokinesis 1)
- XPO1 (exportin 1)
- NAV2 (neuron navigator 2)
- ENO1 (enolase 1)
- FXYD2 (FXYD domain containing ion transport regulator 2)
- LOC100505650
- NOTCH2 (notch receptor 2)
- SLC16A3 (solute carrier family 16 member 3)
- LY6E (lymphocyte antigen 6 family member E)
- LAMB1 (laminin subunit beta 1)
- CDC20 (cell division cycle 20)
- ERAP2 (endoplasmic reticulum aminopeptidase 2)
- LGALS3BP (galectin 3 binding protein)
- TUSC3 (tumor suppressor candidate 3)
- NEK2 (NIMA related kinase 2)
- GLDC (glycine decarboxylase)
- C2CD5 (C2 calcium dependent domain containing 5)
- ASPM (assembly factor for spindle microtubules)
- PLK1 (polo like kinase 1)
- MTUS1 (microtubule associated scaffold protein 1)
- DLGAP5 (DLG associated protein 5)
- EFEMP1 (EGF-like fibulin extracellular matrix protein 1)
- SUCLG2 (succinate-CoA ligase GDP-forming subunit beta)
- LYPLA1 (lysophospholipase 1)
- IFI44L (interferon induced protein 44 like)
- CPS1 (carbamoyl-phosphate synthase 1)
- LAMA5 (laminin subunit alpha 5)
- SCAND1 (SCAN domain containing 1)
- LY75 (lymphocyte antigen 75)
- ARHGAP29 (Rho GTPase activating protein 29)
- PLAC8 (placenta associated 8)
- AGTR1 (angiotensin II receptor type 1)
- CDK19 (cyclin dependent kinase 19)
- NBN (nibrin)
- AKR1C3 (aldo-keto reductase family 1 member C3)
- TRIM14 (tripartite motif containing 14)
- ATMIN (ATM interactor)
- SELENOW (selenoprotein W)
- KIF20A (kinesin family member 20A)
- ADGRG6 (adhesion G protein-coupled receptor G6)
- DEPDC1 (DEP domain containing 1)
- LBR (lamin B receptor)
- TBL1XR1 (TBL1X/Y related 1)
- GABRP (gamma-aminobutyric acid type A receptor subunit pi)
- ADAM10 (ADAM metallopeptidase domain 10)
- MYOF (myoferlin)
- KPNA2 (karyopherin subunit alpha 2)
- CDC25B (cell division cycle 25B)
- VGLL1 (vestigial like family member 1)
- AQP3 (aquaporin 3 (Gill blood group))
- HOXC6 (homeobox C6)
- PSMB8 (proteasome 20S subunit beta 8)
- ARHGAP1 (Rho GTPase activating protein 1)
- TOP2A (DNA topoisomerase II alpha)
- COG4 (component of oligomeric golgi complex 4)
- ADAR (adenosine deaminase RNA specific)
- BIRC5 (baculoviral IAP repeat containing 5)
- ERBB2 (erb-b2 receptor tyrosine kinase 2)
- HMGB3 (high mobility group box 3)
- CSE1L (chromosome segregation 1 like)
- CCNB2 (cyclin B2)
- FOXM1 (forkhead box M1)
- DAG1 (dystroglycan 1)
- PHKB (phosphorylase kinase regulatory subunit beta)
- AURKA (aurora kinase A)
- LAPTM4B (lysosomal protein transmembrane 4 beta)
- LPCAT1 (lysophosphatidylcholine acyltransferase 1)
- PIK3C2B (phosphatidylinositol-4-phosphate 3-kinase catalytic subunit type 2 beta)
- ABLIM1 (actin binding LIM protein 1)
- NUDCD3 (NudC domain containing 3)
- NNMT (nicotinamide N-methyltransferase)
- MLEC (malectin)
- CENPF (centromere protein F)
- NUCKS1 (nuclear casein kinase and cyclin dependent kinase substrate 1)
- CA12 (carbonic anhydrase 12)
- FAM120A (family with sequence similarity 120 member A)
- CSTA (cystatin A)
- TRIM16 (tripartite motif containing 16)
- NRP1 (neuropilin 1)
- CCNA2 (cyclin A2)
- PDZRN3 (PDZ domain containing ring finger 3)
- FGFR2 (fibroblast growth factor receptor 2)
- ICMT (isoprenylcysteine carboxyl methyltransferase)
- TIMM9 (translocase of inner mitochondrial membrane 9)
- HMG20B (high mobility group 20B)
- HOPX (HOP homeobox)
- PUF60 (poly(U) binding splicing factor 60)
- MGP (matrix Gla protein)
- CENPA (centromere protein A)
- RARRES1 (retinoic acid receptor responder 1)
- DHCR24 (24-dehydrocholesterol reductase)
- ARL6IP5 (ARF like GTPase 6 interacting protein 5)
- S100A7 (S100 calcium binding protein A7)
- MRTFB (myocardin related transcription factor B)
- PBK (PDZ binding kinase)
- CRABP2 (cellular retinoic acid binding protein 2)
- NR2F2 (nuclear receptor subfamily 2 group F member 2)
- DAPK1 (death associated protein kinase 1)
- CDH3 (cadherin 3)
- B4GALT5 (beta-1,4-galactosyltransferase 5)
- BST2 (bone marrow stromal cell antigen 2)
- RPS4Y1 (ribosomal protein S4 Y-linked 1)
- NFIB (nuclear factor I B)
- TP53 (tumor protein p53)
- ERMP1 (endoplasmic reticulum metallopeptidase 1)

Gene set: BRD-K88378636_withaferin-a_BT20_24_h_3.33_um
